# BIX-02189

Organism: Homo sapiens
Source: Enrichr library LINCS L1000 Chem Pert Consensus Sigs
Set type: genes differentially expressed after treatment with a drug or compound
Resource: https://maayanlab.cloud/sigcom-lincs/#/Download

Up-regulated or higher (242):
A2M, ABCG2, ACAT2, ACKR1, ACLY, ACSS3, ACTG2, ADAM28, ADAMTS5, ADCY2, ADGRG2, ADH1B, ADK, AGR2, AGTR1, AKR1C1, AKR1C2, AKR1C3, ALDH3A1, ALDH5A1, ANGPT1, ANXA1, AQP3, ASCL1, ASNS,
ASS1, ATF3, AZIN1, B3GALNT1, BAALC, BHLHE41, C3, CADM1, CALCA, CBR3, CBS, CCDC6, CD59, CDKN1B, CEBPG, CETN3, CFAP298, CFH, CHAC1, CHL1, CHN1, CHRDL1, CHST1, CIAO3, CLDN8,
CLU, COG7, COLGALT2, CORO1C, CP, CPA3, CSRP2, CST7, CTNND2, CXCL12, CYP4B1, DCLK1, DDIT4, DDX3Y, DHCR7, DHDDS, DHRS2, DKK1, DNAJC12, DUSP3, E2F2, E2F5, ECPAS, EHF, EIF4EBP1,
ELF5, EML4, ENPP1, ENTPD3, EPHA4, ERAP2, ERMP1, ESRP1, ETNPPL, EXOC5, FAH, FAM107A, FAR2, FCGBP, FEZ2, FGF13, FKBP5, FST, FTH1, GABBR2, GABRP, GALNT12, GGCT, GLDC, GLUL,
GNA13, GPM6B, GPNMB, GPX3, GRWD1, GSR, GTF2I, HACD3, HIVEP2, HMGCS1, HOMER1, HPGD, HSPB8, ID4, IDI1, INHBB, IRX5, ITM2A, KAZN, KHDRBS3, KLHL21, KRT14, KRT19, KRT5, KRT7,
LIMD1, LMAN1, LMO3, LRRN3, LTF, LY75, MAMLD1, MAN1A1, MAOB, MAP1A, MAP7, MARCKS, MBP, MCUR1, MRPS16, MRTO4, MTHFD2, MUC16, MYH11, MYO1B, NBN, NCALD, NDRG2, NEBL, NFATC3,
NPTXR, NPY1R, NR3C1, NRCAM, NRN1, NTRK2, NUP93, ODC1, PADI2, PARP2, PCK2, PCM1, PER2, PFN2, PGAP3, PGD, PHGDH, PIK3R1, PIP, PIR, PLP1, POLG2, POLR1C, PREPL, PSAT1,
PTK2, PTN, PTPRZ1, PURA, PYCR1, QDPR, QPRT, RADX, RAP2A, RARRES1, RBPJ, RCN1, RPL10, RRAGD, RRS1, S100A10, S100P, SAMM50, SCD, SCGB2A2, SCYL2, SELENBP1, SFN, SHMT2, SIPA1L1,
SLC1A3, SLC1A4, SLC27A2, SLC2A10, SLC3A2, SLC7A11, SLC7A5, SMARCA2, SNAP25, SORD, SPAG6, SPATS2L, SPON1, SQLE, ST3GAL5, STC2, SUMO3, SYBU, TAF9B, TCIM, TENT5A, TMEM43, TMEM47, TMT1A, TNC,
TP53BP2, TPBG, TRAF4, TRIB3, TRIM29, TRMT11, TSC22D1, TSPAN13, TSPYL5, TUBGCP4, UBE2G2, UGT2B28, UPK1B, UTP11, VLDLR, VWA5A, ZNF395

Down-regulated or lower (245):
ACAA2, ACADVL, ALOX5, ANPEP, ANXA4, ANXA5, AOC1, ARG2, ARNT2, AZU1, BACH1, BAZ2B, BEX1, BSG, BST2, C5AR1, CASP10, CCL20, CCL4, CD40, CD53, CD55, CD70, CD74, CD9,
CD93, CDC34, CDC42BPB, CDC42EP3, CDK19, CDKN1C, CFD, CFTR, CHIC2, CKM, CLEC11A, CNPPD1, CNPY3, COCH, COL10A1, COL11A1, COL4A1, COL5A1, COL5A2, COL6A1, COL6A2, CPM, CUX1, CXCL11, CXCR4,
DCAF10, DCHS1, DEFB1, DEPP1, DHX40, DMXL1, DNAJA3, DPEP1, DPYD, DUOX2, ECHDC2, EDN1, EFNA1, EGR1, ELANE, ELOB, EMP3, EVA1B, EVI2A, FBN2, FCGR2A, FIS1, FNBP1L, FOSL2, FSD1,
FSTL1, FUT8, FXYD2, FZD2, GADD45B, GCC2, GMPR, GOLM1, GPC4, GPX1, GRB14, GRINA, GSTP1, HBB, HBP1, HEBP1, HLX, HMG20B, HPSE, IFNGR2, IRF8, ITGA5, ITGAM, JCHAIN, JMJD6,
KCNN2, KLK1, KLK3, KLK6, KRT18, LAMA4, LAMP2, LDOC1, LEF1, LGALS2, LILRA2, LOXL2, LRP10, LSR, LUM, LY86, LYZ, MDFIC, MED13, MELK, MICAL1, MINK1, MMD, MMP11, MMP2,
MN1, MPP1, MS4A3, MTA1, MTMR11, MXI1, MYO1D, MZB1, NBL1, NDRG1, NID1, NME3, NMU, NOX4, OLFM4, OPHN1, ORMDL2, P2RX1, P2RX4, P3H2, PBX3, PCLAF, PCNA, PDE4A, PDGFC,
PDGFD, PDLIM5, PDLIM7, PDPN, PDZK1IP1, PGAM1, PHACTR2, PKM, PLA2G2A, PLAAT3, PLAC8, PLBD1, PLCL1, PLEK2, PLIN2, PLOD2, PLSCR4, PMEPA1, PNPLA6, PNRC1, POLD4, POLR1D, PPDPF, PRDX3, PROCR,
PRSS23, PRSS3, PRSS8, PTGIS, PTPRE, RABEP2, RARRES2, RBP1, REG1A, REG1B, REXO2, RHCG, RIOK3, RNF19B, RNF38, ROGDI, RRM2, RTN2, S100A12, SAMSN1, SCD5, SCNN1A, SCPEP1, SEC24A, SERPINA3,
SERPINB9, SERPINE1, SGCB, SHOX2, SLC35E3, SLC3A1, SLC4A2, SLC6A8, SLC7A7, SMAD6, SMAD7, SPOCK1, SRGN, SYNPO, TFF1, TFPI, TGFB1, TGFB1I1, TGFBI, TIMP1, TLE4, TLN1, TM4SF1, TMBIM1, TMEM158,
TMEM165, TMEM45A, TMEM59, TMSB15A, TNFAIP8, TNFSF4, TNNT1, TPM1, TREM1, TSPAN12, TTN, TYROBP, UBB, UQCR11, VCAN, VDAC1, WASHC4, ZDHHC6, ZNF532, ZNF586
